# TCF3 KO MOUSE GSE26788 CREEDSID GENE 1544 DOWN

Organism: Mus musculus (genes given as human orthologs)
Source: ChEA3 benchmark signatures
Content: genes that go down after a single transcription factor is knocked out, knocked down or overexpressed (GEO study)

Genes (292):
LEPROT, FRS3, PSMD1, LAPTM5, STX5, RPLP0, RPS26, RIN2, OTUD5, PSMA5, EFL1, NDUFV3, VAV1, IDH3B, TTYH3, PTBP1, KCNS1, HMOX2, KLF6, CMTM7, ASF1B, PIF1, TLE5, BANF1, EEF1A1,
FKBP8, GRSF1, REXO2, ANGPTL6, HOOK2, SLC22A1, RCC2, HDAC1, PALS2, HPSE, MED11, NDUFA2, RIPOR1, NDUFA1, H4C4, EMILIN1, JOSD2, CHAMP1, GNG10, RSRP1, SYDE1, S100A13, MYL10, CSTF2, AMY1A,
RPL39, NPM1, MRPL55, ATP6V0E1, CITED1, GSTZ1, TPT1, NACA, PHF5A, CGRRF1, TUBA1C, C1QTNF12, CD2BP2, DCTN2, NDUFB4, GATB, UNC13D, BST2, ZRANB2, LMAN2, TCIRG1, ATG9B, CRNKL1, AKAP8L, TUBA1B,
RPL22, FAM167A, RPL34, MRPL51, SRSF5, H4C6, ATP5F1E, BCL3, DDX6, CAPZB, ALOX5AP, STAT5A, ARL6IP5, SRRM2, ALDH2, CDK18, RPL26, COX7B, PIN4, ARHGAP9, NUDCD3, TMED4, CAMP, SZT2, RALGDS,
VDAC3, LY6E, NINJ1, GSTA4, CXXC1, SYTL4, SLC22A17, MED10, ECHDC2, CCL2, RCC1, ZC3H11A, RP9, TMSB10, HSD17B2, HDGFL1, RANBP9, ZCCHC7, UQCRB, CD74, TCEAL9, ILF2, PNPLA7, PHYHIP, MTIF3,
STK24, RPL8, CTDNEP1, NDC1, FAM50A, PSAP, SUN2, CLEC2D, PDIA3, RGS16, ISY1, R3HDM4, GIPC1, TNFSF13, VAMP8, CCZ1, FOXJ2, GSR, S100A10, TYROBP, LBH, TSNAXIP1, NDUFS3, DNAJC8, SPR,
TPCN2, CTSG, GATA3, SULT1A1, STX4, COA8, BEX4, ORAI3, DROSHA, PAICS, CMKLR1, AUP1, LGALS9, RRP1, MRPS12, PMPCB, HSD17B6, TUBB2A, EML2, SPRR3, UBP1, FSCN3, IMPDH2, ARF1, UBXN8,
ARMC5, C1RL, NPM3, UCHL3, RSL24D1, ACSL5, PSMB8, PRKCSH, CTSZ, SLC25A1, TPRA1, PPP4C, CFP, RPLP2, CTCF, FCGRT, MAGED1, SENP3, RPL28, PA2G4, RASSF1, IL17RA, RBM17, TBC1D22B, RPSA,
PFDN5, RPA1, TMEM39B, KLHDC4, OS9, AK2, COX6A1, CLDN15, ALDOA, LCP1, CTDSP1, CELF4, SEM1, TESK1, PRPH, RPS6, GTF3A, PYGM, H3C4, EXOC8, GIPC3, GLUD1, SH2B2, STS, SHC3,
ADCY6, PRH1, IRAG2, HOXC10, RPL19, ADGRA3, H2AC1, RPL7, GTF2A2, KAT5, CORO1B, RWDD2B, S100A9, BCDIN3D, NAA40, RPL29, RIT1, H2AC20, SHARPIN, TTC39B, WDR24, CASP8, MSI2, ITFG2, H4C14,
UBC, CSRP1, GAS5, MAGEH1, EIF3F, CEP250, RASSF7, MRPS35, RPL5, CDT1, TOR1A, TMEM14C, MAGOH, ETV5, CHTF18, HDGF, MRPL42, PNN, DPP7, H1-8, VRK3, TMEM68, ACAT2, SNRPD1, NDRG2,
RPL3, LCN2, FXYD5, U2AF1, MRPS11, PSMB10, S100A11, BLOC1S3, ALDH1A1, MAP3K7, PATL1, RPS8, ARPC1B, EAF2, CLIC1, DCTN6, REEP2
